# Berbamine (dihydrochloride)_CHP-212

Organism: Homo sapiens
Source: Harmonizome dataset Tahoe Therapeutics Tahoe 100M Perturbation Atlas
Set type: drug perturbation
Association: gene-drug perturbation associations by differential expression of gene following drug perturbation
Measurement: gene expression by RNA-seq

Berbamine (dihydrochloride) perturbation in CHP-212 cell line (Tahoe Therapeutics)

Increased expression (100):
- IGF2 (insulin like growth factor 2)
- DDX1 (DEAD-box helicase 1)
- MEIS2 (Meis homeobox 2)
- NRG1 (neuregulin 1)
- LIMCH1 (LIM and calponin homology domains 1)
- PRRC2C (proline rich coiled-coil 2C)
- SLITRK6 (SLIT and NTRK like family member 6)
- CENPF (centromere protein F)
- SPTBN1 (spectrin beta, non-erythrocytic 1)
- GULP1 (GULP PTB domain containing engulfment adaptor 1)
- SRRM2 (serine/arginine repetitive matrix 2)
- MAP1B (microtubule associated protein 1B)
- DPH6 (diphthamine biosynthesis 6)
- ZBTB20 (zinc finger and BTB domain containing 20)
- PLEKHA5 (pleckstrin homology domain containing A5)
- PRKAR1A (protein kinase cAMP-dependent type I regulatory subunit alpha)
- CADM2 (cell adhesion molecule 2)
- MEF2A (myocyte enhancer factor 2A)
- MAP3K1 (mitogen-activated protein kinase kinase kinase 1)
- DLC1 (DLC1 Rho GTPase activating protein)
- PRRC2B (proline rich coiled-coil 2B)
- SOS1 (SOS Ras/Rac guanine nucleotide exchange factor 1)
- PTEN (phosphatase and tensin homolog)
- NAMPT (nicotinamide phosphoribosyltransferase)
- PTPRE (protein tyrosine phosphatase receptor type E)
- TOP2A (DNA topoisomerase II alpha)
- ACSL3 (acyl-CoA synthetase long chain family member 3)
- COL4A5 (collagen type IV alpha 5 chain)
- PTK2 (protein tyrosine kinase 2)
- DNM3 (dynamin 3)
- RUNX1T1 (RUNX1 partner transcriptional co-repressor 1)
- RFX7 (regulatory factor X7)
- ANGPT1 (angiopoietin 1)
- PALM2AKAP2 (PALM2 and AKAP2 fusion)
- SEPTIN9 (septin 9)
- TLK2 (tousled like kinase 2)
- BIRC6 (baculoviral IAP repeat containing 6)
- CNOT1 (CCR4-NOT transcription complex subunit 1)
- WAC (WW domain containing adaptor with coiled-coil)
- TIMP3 (TIMP metallopeptidase inhibitor 3)
- CARD16 (caspase recruitment domain family member 16)
- TPM3 (tropomyosin 3)
- ARHGEF12 (Rho guanine nucleotide exchange factor 12)
- STARD4 (StAR related lipid transfer domain containing 4)
- NALF1 (NALCN channel auxiliary factor 1)
- VEGFA (vascular endothelial growth factor A)
- HSP90AB1 (heat shock protein 90 alpha family class B member 1)
- UBA6 (ubiquitin like modifier activating enzyme 6)
- IGF2BP3 (insulin like growth factor 2 mRNA binding protein 3)
- ASPM (assembly factor for spindle microtubules)
- TENT5A (terminal nucleotidyltransferase 5A)
- ARHGAP9 (Rho GTPase activating protein 9)
- TCF12 (transcription factor 12)
- HIVEP2 (HIVEP zinc finger 2)
- BCAS3 (BCAS3 microtubule associated cell migration factor)
- FMN1 (formin 1)
- LAMC1 (laminin subunit gamma 1)
- HUWE1 (HECT, UBA and WWE domain containing E3 ubiquitin protein ligase 1)
- AUTS2 (activator of transcription and developmental regulator AUTS2)
- KDM6A (lysine demethylase 6A)
- EEF2 (eukaryotic translation elongation factor 2)
- SRPK2 (SRSF protein kinase 2)
- DST (dystonin)
- MMP16 (matrix metallopeptidase 16)
- FHIT (fragile histidine triad diadenosine triphosphatase)
- RNF213 (ring finger protein 213)
- AHR (aryl hydrocarbon receptor)
- HNRNPU (heterogeneous nuclear ribonucleoprotein U)
- LGR5 (leucine rich repeat containing G protein-coupled receptor 5)
- KCTD3 (potassium channel tetramerization domain containing 3)
- PPM1D (protein phosphatase, Mg2+/Mn2+ dependent 1D)
- THSD4 (thrombospondin type 1 domain containing 4)
- SMCHD1 (structural maintenance of chromosomes flexible hinge domain containing 1)
- LPP (LIM domain containing preferred translocation partner in lipoma)
- SLC6A6 (solute carrier family 6 member 6)
- NUP58 (nucleoporin 58)
- EWSR1 (EWS RNA binding protein 1)
- EVL (Enah/Vasp-like)
- CPNE8 (copine 8)
- ENAH (ENAH actin regulator)
- GPC5 (glypican 5)
- NUP160 (nucleoporin 160)
- PIAS1 (protein inhibitor of activated STAT 1)
- RTN4 (reticulon 4)
- MSI2 (musashi RNA binding protein 2)
- PSD3 (pleckstrin and Sec7 domain containing 3)
- ANKRD17 (ankyrin repeat domain 17)
- LRCH1 (leucine rich repeats and calponin homology domain containing 1)
- CDK19 (cyclin dependent kinase 19)
- BCLAF1 (BCL2 associated transcription factor 1)
- DNAJC5 (DnaJ heat shock protein family (Hsp40) member C5)
- ITPRID2 (ITPR interacting domain containing 2)
- MBNL2 (muscleblind like splicing regulator 2)
- ZNF609 (zinc finger protein 609)
- PPP2R5E (protein phosphatase 2 regulatory subunit B'epsilon)
- SMARCC1 (SWI/SNF related BAF chromatin remodeling complex subunit C1)
- ITGAV (integrin subunit alpha V)
- UBE2H (ubiquitin conjugating enzyme E2 H)
- SCRN1 (secernin 1)
- DDX60L (DExD/H-box 60 like)

Decreased expression (100):
GAPDH, RPS6, PTMA, RPL23, RPL19, VIM, TMSB10, ACTG1, TPT1, RPLP1, RPS19, FTL, RPL26, COL1A1, TRIB2, HSPA5, RPL38, RPS12, RPLP0, SLC25A37, NAP1L1, EIF1, RPL35A, RPL32, RPL37A,
RPL28, RPS27A, RPS24, B2M, RNF150, LSAMP, RPL31, NPEPPS, WSB1, RPS25, RBMS3, IER3, RACK1, RPL34, FNDC3B, HILPDA, RPL12, P4HA1, RPS17, RPL36, RPL30, RPS3, HMGB2, IRF2BP2, H1-0,
LGALS1, WTAP, RPS11, CCDC47, DNAH14, RBM39, ARF1, MDGA2, PAN3, RPS21, RPLP2, RPL18, RPS29, RPS5, RPL35, PITPNC1, RPS16, ASH1L, TBCA, FNBP1, RPS13, RPS8, INTS6, RPL5, S100A6,
RPS14, RBM25, TTC3, LMAN1, ST13, MARCKS, MARCHF6, RPS15, PIBF1, RPL7, AHNAK, SCG2, DCAF7, SCD, TIMP2, FAM107B, RPL9, TIAM2, ANK2, MYO1E, LDHB, FREM1, UBE2B, NUFIP2, SMYD3
